Gene set: isoflurane DB00753 rat GSE1779 sample 2770
Species: Rattus norvegicus
Database: Enrichr library Drug Perturbations from GEO
Study: GSE1779
Set type: genes differentially expressed after treatment with a drug or compound
Resource: http://www.ncbi.nlm.nih.gov/geo/

Up-regulated or higher (353):
Acsbg1, Acsl3, Actr2, Aldh2, Anxa11, Anxa5, Ap1m1, Ap2m1, Arl3, Arpc1a, Arpc5, Arpp21, Astn1, Atp5f1c, Atp5mf, Atp5po, Atp6v0a1, Atp6v0e1, Atp6v0e2, Atp6v1d, Atp6v1e1, Atp6v1f, Atp6v1g1, Atrnl1, B2m,
B3galnt1, B4galt6, Bcap31, Bex3, Bin1, Bnip3, Bri3, Bud31, Grcc10, Cadm1, Calb1, Camk2n1, Capns1, Capzb, Cat, Cbx6, Ccng1, Cd2bp2, Celf5, Chchd10, Chchd2, Chgb, Cib1, Cldn11, Clstn1,
Cnn3, Copz1, Coro1a, Cox5b, Crym, Cst3, Cstb, Ctsb, Ctxn1, Cyc1, Cyfip2, Dctn3, Ddt, Ddx17, Degs1, Dnajb2, Dstn, Dynll1, Edf1, Eef1a1, Eef1a2, Eef1g, Eif3e, Eif3f, Eif3h,
Elob, Eloc, Enc1, Eno1, Eno2, Epha4, Erh, Faim2, Fam107a, Fam111a, Fam89b, Fau, Fgf13, Fkbp1a, Fkbp3, Ftl1, Gabarap, Gabarapl1, Gapdh, Gatm, Gdf1, Gfap, Gja1, Gjb6, Gnb1,
Gng10, Gng3, Gpm6a, Gpx1, Grina, Grp, Gsn, Gsta1, Gstm1, Gstm5, Gsto1, Hmgb1-ps33, Hmgcs1, Hmgn1, Hmgn2, Hmgn3, Hnrnpa0, Hnrnpc, Hpcal1, Hprt1, Hsbp1, Hsd11b1, Htra2, Ifi27, Itfg1,
Itm2c, Jpt1, Klf9, Ktn1, Lancl1, Ldhb, Lgmn, Lingo1, Lmo3, Mrps6, LOC100362049, LOC100912222, LOC100913007, LOC102549726, LOC503175, Rpl37a-ps12, H2az2, Rps2-ps42, Luc7l3, Ly6e, Lyz2, Mal, Map1a, Map1b, Map2k1,
Marcksl1, Matr3, Mdh2, Mea1, Med25, Mef2c, Arxes1, Mgst3, Mien1, Mlf2, Mllt11, Morf4l1, Morf4l2, Mpc1, Mrpl41, Msi2, Msmo1, mt-Nd3, Mt1a, Mt2, Mt3, Ncdn, Ndrg4, Ndufa8, Ndufb6,
Ndufb9, Ndufs5, Ndufs7, Nell2, Nkain4, Nnat, Nptx1, Nptxr, Nrn1, Nsg2, Nucleolin, Oaz1, Ola1, Olfm1, Opcml, Park7, Pcsk1n, Pdcd5, Pdhb, Pea15, Pfdn5, Pfdn6, Pgam1, Pgbd5, Pgk1,
Pgm2l1, Pkig, Plat, Pnp, Polr2g, Pon2, Ppa1, Ppid, Ppp1cc, Ppp2cb, Ppp3ca, Prdx1, Prdx2, Prkar1b, Prkcg, Prss23, FAM213A, Psat1, Psenen, Psma1, Psma5, Psma6, Psma7, Psmb1, Psmb4,
Psmb7, Ptma, Ptp4a1, Rab18, Rab3a, Rab7a, Rap1gds1, Rapgef5, Rbbp7, Rbx1, Resp18, Adissp, Selenoh, Bola2, Rhob, Rnase4, Rpl10a, Rpl11, Rpl12, Rpl14, Rpl15, Rpl17, Rpl23a, Rpl24, Rpl26,
Rpl29, Rpl35, Rpl37, Rpl4, Rpl41, Rpl7, Rprm, Rps11, Rps15, Rps15a, Rps17, Rps2, Rps21, Rps26, Rps27a, Rps28, Rps29, Rps4x, Rps5, Rps6, Rps7, Rps8, Rsrc2, Rtca, S100b,
Scg3, Schip1, Scn3b, Selenof, Septin5, Septin7, Serinc1, Serinc3, Serpine2, Sez6l2, Sgk1, Sh3glb2, Sirt2, Skic8, Skp1, Slc12a5, Slc17a7, Slc25a23, Slc25a44, Slc30a3, Slc3a1, Slc3a2, Snapc2, Snca, Snrnp200,
Snrpd2, Snrpn, Snx17, Sparc, Spint2, Spon1, Ssr4, Strn4, Sult1a1, Sumo2, Sv2b, Syn2, Synj1, Syt5, Taldo1, Tceal9, Tcf25, Tcf4, Tfrc, Timm8b, Tm2d2, Tmed9, Tmem160, Tmx2, Tprg1l,
Tsc22d3, Tspan3, Tspan7, Tst, Ttc7b, Tusc3, Uba52, Ubc, Ube2s, Uchl1, Uqcr10, Uqcrfs1, Uqcrq, Vamp2, Vgf, Vim, Vps29, Wdr55, Wfs1, Ybx1, Ythdf2, Ywhae, Ywhaq, Zc3h15, Zcchc12,
Zfp644, Zfp706, Zmynd8

Down-regulated or lower (247):
Syt4, Ppp2r5a, Ndufb3, Tmcc2, Cox6c, Tpt1, Vdac1, Rps3, Zfr, Stard10, Mrfap1, Dmtn, Mbp, Srpk2, Ca2, Mapk8ip1, Pitpnm1, Ubb, Atp6v0d1, Khdrbs3, Pcp4, Hap1, Ppia, Hp1bp3, Nrsn1,
Glud1, Polr3k, Atp5pb, Agt, Oat, Negr1, Akap11, Ddn, Etnk1, Bcas1, Ctbp1, Rasd2, Dlgap4, Bpnt2, Hsp90ab1, Ccn3, Map2, Smim29, Sphkap, Rps16, Eef1b2, Pja1, Nisch, Basp1, Prrc2a,
Nedd8, Nek7, Cox8a, Ina, Igfbp2, Fdps, Ednrb, Mat2b, Calr, Itih3, Dpysl2, Nrsn2, Ddost, Rps23, Micu3, Zfp330, Pnma8b, Tmx4, LOC683751, Nap1l5, Rpl32, Wdr6, Slc25a5, Ywhah, Atp1b1,
Rgs12, Camk2g, Gpi, HBA1, Zwint, Cdh22, Ndufv2, mt-Nd1, Atp1a3, Rpn1, Slc32a1, Cd81, Snhg11, Trak2, Atox1, Rpl7a, Aco2, Spcs3, App, Phyhip, Hbb-bt, Arl8b, Ppp3r1, Eif4a2, Ptgds,
Smim48, Hivep2, Kif5c, Tma7, Sptbn2, Socs5, Dynlt3, Enpp2, Mtch1, Ndufa3, Nckap1, Adgrg1, Gnas, Retreg2, Srp14, Nedd4, Vdac2, Cartpt, Akr1a1, Ncald, Kctd2, Epb41l3, Fads1, Sptan1, Prnp,
Uqcrh, Kifap3, Hsp90b1, Sdha, Atp5mc3, Rpl30, Rnf14, Gng7, Necab2, Iscu, Polr2l, Alcam, Actb, Lmo4, Rpl27a, mt-Co1, Tmem176a, Trim35, Mpped1, Timm29, Vxn, Sfxn3, Cbs, Yme1l1, Calb2,
Ndufb4, Sae1, Tuba1c, Maoa, Parvb, Rps19, Nptn, Ddah1, Hbb-b1, Ndufb11, Atp6v0c, Dynlrb1, Ankrd13c, Uba3, Slc2a8, Slc17a6, Rplp1, Ndufb1, Gabarapl2, Gprasp1, Eif4g2, Atp5f1a, Arpc4, Ppp2ca, Pabpc1,
Grsf1, G6pd, Ssr1, Atp5f1b, Hspa8, Stx7, Pfkm, Ilrun, Arhgdia, Psmb5, Micos13, Myt1l, Ywhaz, Polr2m, Fxyd7, Thy1, Ttr, Tac1, Uimc1, Sccpdh, Epdr1, Pcbp1, Apbb1, Flywch1, C19h1orf198,
Fabp7, Pdxp, Bcat1, Dusp26, Ccn2, Insig1, mt-Co2, Aldoa, Gnai1, Rrp1, Sparcl1, Zc3h7b, Dnm1, Prmt2, Snrnp70, Dennd5a, Ckmt1, Nomo1, Ttyh1, Tcp1, Cpne5, Sdhc, Rnf187, Ndfip1, Ckb,
Rps18, LOC679885, Cpe, Ptpn5, Pink1, Hpca, LOC363306, Sult4a1, Cadps2, Uqcrb, Cdc50a, Sarnp, Rpl23, Tf, Cck, Ddx6, Psmd2, Ndrg2, Eef2, Coxfa4, Tubb2a, Rnf10
